# tolnaftate-1501

Organism: Homo sapiens
Source: Harmonizome dataset CMAP Signatures of Differentially Expressed Genes for Small Molecules
Set type: small molecule perturbation
Association: gene-small molecule associations by differential expression of gene following small molecule perturbation
Measurement: gene expression by microarray

Increased expression (99):
- ACYP1 (acylphosphatase 1)
- ADAMTSL3 (ADAMTS like 3)
- AGPAT3 (1-acylglycerol-3-phosphate O-acyltransferase 3)
- AHDC1 (AT-hook DNA binding motif containing 1)
- ALG13 (ALG13 UDP-N-acetylglucosaminyltransferase subunit)
- AMPD3 (adenosine monophosphate deaminase 3)
- ARTN (artemin)
- ASPH (aspartate beta-hydroxylase)
- ATF7IP (activating transcription factor 7 interacting protein)
- ATG3 (autophagy related 3)
- BAX (BCL2 associated X, apoptosis regulator)
- BCKDHB (branched chain keto acid dehydrogenase E1 subunit beta)
- BIN1 (bridging integrator 1)
- C5AR2 (complement C5a receptor 2)
- CACNA2D2 (calcium voltage-gated channel auxiliary subunit alpha2delta 2)
- CAMSAP1 (calmodulin regulated spectrin associated protein 1)
- CDK20 (cyclin dependent kinase 20)
- CHAC1 (ChaC glutathione specific gamma-glutamylcyclotransferase 1)
- CLBA1 (clathrin binding box of aftiphilin containing 1)
- COL4A5 (collagen type IV alpha 5 chain)
- COPZ2 (coat protein complex I subunit zeta 2)
- CORT (cortistatin)
- CREBZF (CREB/ATF bZIP transcription factor)
- CYLD (CYLD lysine 63 deubiquitinase)
- CYP2R1 (cytochrome P450 family 2 subfamily R member 1)
- DDR1-DT (DDR1 divergent transcript)
- DNAL4 (dynein axonemal light chain 4)
- DNMT3A (DNA methyltransferase 3 alpha)
- DOCK5 (dedicator of cytokinesis 5)
- DPY19L1P1 (DPY19L1 pseudogene 1)
- EHHADH (enoyl-CoA hydratase and 3-hydroxyacyl CoA dehydrogenase)
- ENGASE (endo-beta-N-acetylglucosaminidase)
- ERCC1 (ERCC excision repair 1, endonuclease non-catalytic subunit)
- ESR1 (estrogen receptor 1)
- F3 (coagulation factor III, tissue factor)
- FAM149B1 (family with sequence similarity 149 member B1)
- FBXO11 (F-box protein 11)
- FLJ11710
- GK (glycerol kinase)
- GOSR2 (golgi SNAP receptor complex member 2)
- GPR137 (G protein-coupled receptor 137)
- GPR37 (G protein-coupled receptor 37)
- GRIK5 (glutamate ionotropic receptor kainate type subunit 5)
- GRK5 (G protein-coupled receptor kinase 5)
- GSK3A (glycogen synthase kinase 3 alpha)
- HDAC5 (histone deacetylase 5)
- HLA-E (major histocompatibility complex, class I, E)
- HLCS (holocarboxylase synthetase)
- HOXC10 (homeobox C10)
- HSDL2 (hydroxysteroid dehydrogenase like 2)
- IFT140 (intraflagellar transport 140)
- IQCE (IQ motif containing E)
- KANSL1L (KAT8 regulatory NSL complex subunit 1 like)
- KCNS1 (potassium voltage-gated channel modifier subfamily S member 1)
- LINC03124 (long independently transcribed non-coding RNA 3124)
- MAPK8IP3 (mitogen-activated protein kinase 8 interacting protein 3)
- METTL5 (methyltransferase 5, N6-adenosine)
- MID1 (midline 1)
- MINDY1 (MINDY lysine 48 deubiquitinase 1)
- MLLT10 (MLLT10 histone lysine methyltransferase DOT1L cofactor)
- MON2 (MON2 regulator of endosome-to-Golgi trafficking)
- MSI1 (musashi RNA binding protein 1)
- MTA2 (metastasis associated 1 family member 2)
- N4BP2L2 (NEDD4 binding protein 2 like 2)
- NEK3 (NIMA related kinase 3)
- NFAT5 (nuclear factor of activated T cells 5)
- PAPOLG (poly(A) polymerase gamma)
- PARP16 (poly(ADP-ribose) polymerase family member 16)
- PCDH11X (protocadherin 11 X-linked)
- PI4K2A (phosphatidylinositol 4-kinase type 2 alpha)
- POFUT1 (protein O-fucosyltransferase 1)
- PRODH (proline dehydrogenase 1)
- PTCH1 (patched 1)
- RAB30 (RAB30, member RAS oncogene family)
- RETREG1 (reticulophagy regulator 1)
- RPL13P5 (ribosomal protein L13 pseudogene 5)
- SAPCD1 (suppressor APC domain containing 1)
- SCAI (suppressor of cancer cell invasion)
- SCAPER (S-phase cyclin A associated protein in the ER)
- SETD4 (SET domain containing 4)
- SH3BP2 (SH3 domain binding protein 2)
- SKI (SKI proto-oncogene)
- SLC12A8 (solute carrier family 12 member 8)
- SLC23A2 (solute carrier family 23 member 2)
- SLC4A7 (solute carrier family 4 member 7)
- SLC7A11 (solute carrier family 7 member 11)
- SOCS6 (suppressor of cytokine signaling 6)
- SPG21 (SPG21 abhydrolase domain containing, maspardin)
- SSPN (sarcospan)
- TACC1 (transforming acidic coiled-coil containing protein 1)
- TANK (TRAF family member associated NFKB activator)
- TAOK1 (TAO kinase 1)
- TFEB (transcription factor EB)
- TMEM259 (transmembrane protein 259)
- TNFRSF10B (TNF receptor superfamily member 10b)
- USP34 (ubiquitin specific peptidase 34)
- YIPF4 (Yip1 domain family member 4)
- ZMYM2 (zinc finger MYM-type containing 2)
- ZW10 (zw10 kinetochore protein)

Decreased expression (99):
ACAD10 ACVR2A ANKRD36 ANXA2P3 APOLD1 ARHGAP4 ARHGEF17 ARMC6 ASB9 ASPHD1 ATAD3A ATAD5 C21orf91 CCDC121 CDC42EP1 CEBPA CENPO CIC CIDEC CIRSR CLCN2 CLDN9 CRY2 CSF1R CST6
DEF6 DGCR11 DOC2A DUSP9 DYRK4 DYSF EFNA3 ERMAP ERN1 ERN2 FBXL15 FGL1 FLJ22184 FLRT3 GABRB2 GFPT2 GNG7 GUCY1B2 H2AC14 H2BC10 H2BC4 HSD17B11 IL22 INKA2 INPP1
KCNN4 KIAA0513 LGALS4 LIN7A LINS1 LMCD1 LY6D MAGEB2 MCC MCOLN3 MED9 MMRN2 MVD NDE1 NLRX1 NPFFR1 OR7E156P OSGIN1 OSMR PAOX PCDHA9 PHEX PHLPP1 PLXNA3 PMEL
RBFOX1 RHBDD3 RIPK4 RNF126P1 RNF31 SLC25A22 SLC25A23 SLC35C1 SLC7A9 SLPI SMPDL3B SNAI2 STAG3 STIM1 TAGLN TGFB3 TNFSF13 TUT1 UNC119 WDR25 ZNF34 ZNF423 ZNF442 ZNF573
